Beta-Estradiol-150 mg/kg in Corn Oil-Rat-Liver-5d
Rattus norvegicus, Enrichr library DrugMatrix

Set type: genes differentially expressed in rat or human cells and tissues after a compound
Resource: https://ntp.niehs.nih.gov/drugmatrix/

Up-regulated or higher (322):
Gars1, Srm, Ppm1a, Pgam1, C1qbp, Akr1a1, Lamp1, Akr7a3, Dcxr, Cct2, Tubb4b, Eif4ebp1, Gsta2, Timm23, Rbm25l1, Cept1, Cyp3a23-3a1, Cpt2, Sod2, Ndufv2, Ranbp1, Mgat2, Cops9, Insig2, Npm1,
Hspa8, Zeb1, Klkb1, Gdi2, Wsb2, Clpx, Rps17, Cyb5a, Prdx4, Chka, Arf4, Sars1, Ppp1ca, Cd14, Cavin3, Sds, Ugp2, Ndfip1, Ebpl, Grpel1, C1h11orf58, Gstm1, Gsta3, Cycs, Ppp1r3c, Tpsb2,
Pon1, Adi1, Emc6, Nsa2, Acad8, Cd3d, Eef1g, Gemin6, Pfkfb1, Serpina3n, Hexa, Rpl10, ARD1, Nudt4, Nipsnap1, Dao, Lgals8, Haao, Cited4, Nme2, Atp6v1f, Mgmt, Hmgn1, Ndufb5, CES5,
Rps20, Psmb7, Trappc6a, Park7, Auh, Nqo1, Clu, P4hb, Rpl23, Psma4, Tmem147, Mal2, Pdia3, Gstp1, Prkar2a, Rps3a, Crym, Cc2d1b, Tmed2, Rps15, Cfi, Vdac3, Copb2, Acsl4, Ybx3,
Fem1b, Sephs2, Lcat, Bpnt1, Mst1, Rpl21, Pgap6, Creg1, Katnbl1, Psmd3, Rab3ip, Tbca, Swi5, Canx, Vegfa, Atp5pb, Dstn, Snx3, Pnpla2, Dusp7, Elovl1, Nrbp2, Cdo1, Adprs, Pfdn5,
Slc38a2, Arf5, Rps5, Kti12, Fkbp11, Exosc5, Apoa5, Tcp1, Atp5mc2, Tat, Rpl32, Slpi, Tmt1a, Gabarap, Tpt1, Prdx1, Atp5f1d, RGD1564906, Lurap1l, Puf60, Rps10, Osgin1, Cisd1, Reep6, Pfdn2,
Nomo1, Tmem41a, Tmem205, Psmc1, Acta2, Slc40a1, Ubl4a, Bri3, Rpl18, Rab5if, Mrps7, Mphosph8, Lamtor2, Prelid1, Cfl1, Cox7b, Ywhah, Hpn, Selenow, Eif4a1, Use1, C10h5orf15, Abhd14b, Ppa1, Srxn1,
Mgst1, Ncln, Tgm2, Havcr1, Ran, Apoa1, Rheb, Arl1, Id3, Eif3h, Rnasek, Ugt2b15, Herpud1, RGD1563521, LOC679725, Ubald1, Bzw1, Lifr, Cox7a2l, Entpd4, Ubqln1, Lamp2, Fkbp1a, Banf1, Tusc3,
Eef1b2, Fbxo9, Psma1, Taldo1, Tmem98, Suclg1, Srsf5, Selenbp1, Cnn3, Slc5a1, Yars1, Arl6ip5, Irx4, Cmpk1, Acp3, Serpina3m, Ftcd, Slc27a2, Mbd3, Akr1b15, Perp, Rab6a, Pdia4, Ak3, Gjb1,
Gar1, Cyp2c22, Adtrp, Cth, Sult2a1, Isyna1, Btg2, Gdf15, Macrod1, Mecr, Pcbp1, Echs1, Rpl29, Crot, Slc3a2, Pck1, Tnf, Ssr3, Bola3, Timcc, Bsg, Nedd8, Slc25a30, Tnfrsf12a, Guk1,
Nnt, Mat2b, S100a16, Pgk1, Cyp2f4, Ldlr, Sdf2l1, Fam89b, Ugdh, Eif5, Anxa5, Rpl10a, Btf3, Selenof, Alb, Pawr, Adgre5, Apoe, Itgb1, Naxd, Ei24, Tnfrsf9, Rpsa, Vmp1, Rps19,
Pemt, Ube2b, Ppp4r3a, Mat1a, Armc10, Pacc1, Psma6, Cbs, Tpm4, Inmt, Nedd4, Ephx1, RGD1561181, Snw1, Osbpl9, Socs2, Mfsd2a, Pold4, Tmed7, Agt, Fam32a, Hprt1, Akr1c14, Lmcd1, Tsku,
Rps11, Glyatl2, Ipo7, Chac1, Plau, Pgrmc1, Hnrnpf, Akr1d1, Net1, Rps8, Amfr, Rpl39, Rps6, Cyp2c6, Orm1, Rack1, Hspe1, Ndufs2, Mrfap1, Proc, Rpl6

Down-regulated or lower (278):
Abcc6, Abhd2, Acaa2, Acadl, Acadm, Acat1, Acly, Acox1, Acp2, Acsl1, Acss2, Adh1c, Adipor2, Adora3, Alad, Alas2, Alcam, Aldh3a2, Anapc11, Ang, Anpep, Anxa1, Apcs, Apoa2, Apoc1,
Arap1, Asgr1, Aspg, Atp5f1a, Atp5mc3, Avpr1a, Azgp1, Babam2, Bkgd, Bola1, C13h1orf115, C1qa, C1qc, C1s, C2, C3, C4bpa, C4bpb, C9, Ca3, Carhsp1, Ccl6, Cd74, Cdh1, Cela1,
Chmp5, Cib2, Cideb, Cldn3, Col18a1, Comt, Copz1, Cox5a, Cp, Cpa1, Cpb2, Cpn1, Csad, Cxcl1, Cxcl12, Cxxc5, Cyp17a1, Cyp1a2, Cyp2c11, Cyp2e1, Cyp3a18, Cyp4f6, Cyp51, Cyp7a1, Ddc,
Ddx6, Dgat2, Dhrs3, Dhtkd1, Dnajc3, Dynlt3, Ebp, Echdc1, Eci3, Ehhadh, Erp29, Esd, Ethe1, F10, F5, Fabp1, Fabp7, Fads1, Fads2, Fahd2a, Fasn, Fbp1, Fcna, Fdft1, Fetub,
Fgb, Fh, Fmc1, Fmo1, Fth1, Furin, Gadd45a, Galnt2, Gamt, Gbe1, Gc, Gck, Gda, Gk, Gldc, Glod5, Gls2, Glul, Gnmt, Grhpr, Gstt3, Gucy1b2, Gys2, Hacl1, Hadh,
Hectd1, Hmga2, Hmgcs1, Hnrnpm, Hp, Hrg, Hsd17b2, HSD3B, Ibsp, Idi1, Itih3, Itih4, Jade1, Khk, Pnp, Kmo, Laptm4b, Ldha, Ldhal1, Lipc, Lman1, LOC120101643, Lrp1, Maob, Map2k5,
Mcee, Mdh2, Me1, Mgat4b, Mpc1, Mrps23, Msmo1, Msrb1, Mtarc1, Mtarc2, Mvd, Mxd4, Myd88, Myh9, Ndufa3, Ndufaf8, Ndufb10, Ndufb8, Ndufs7, Nherf1, Nlgn2, Npc2, Nr1h3, Nrep, Nsdhl,
Nt5e, Oaf, Pah, Papss2, Pbld1, Pccb, Pdia5, Pecr, Pigr, Pklr, Plac8, Plbd2, Plg, Plpp3, Pmpca, Pmvk, Popdc2, Prg2, Prodh2, Prph, Psma5, Psmb10, Psmb3, Psmb9, Pts,
Pttg1ip, Rarres2, Rbbp7, Rbp1, Rcl1, Rdh11, Rdh5, RGD1565157, RGD1565889, Rnase4, Rnaset2, Rnls, Rpl12, RT1-Da, S100a9, Samm50, Sar1b, Sc5d, Scarb1, Scp2, Sdc2, Sdhb, Serpina10, Serpina3c, Serpind1,
Serping1, Slc10a1, Slc19a2, Slc22a1, Slc22a18, Slc22a7, Slc25a10, Slc25a25, Slc2a2, Slc38a3, Slc6a13, Slco2b1, Smpd1, Snrnp25, Snx5, Sod1, Spp2, Sptbn1, Srd5a1, Stat2, Stat3, Stmn1, Stmp1, Stt3b, Sult1a1,
SULT1C1, Sult1e1, Sumo3, Tacr1, Tars1, Tmcc2, Tmed9, Tmem14c, Tmem176a, Tmem254, Tmem256, Tmem97, Tsc22d1, Tspan31, Tst, Tuba1b, Txndc15, Tyrobp, Ube2l6, Upb1, Urah, Urod, Vkorc1, Vtn, Wbp1l,
Xpo7, Zfand6, Zfp36l1
